# Cell-essential genes in HCC1954

Organism: Homo sapiens
Source: BioGRID ORCS
Library: Human CRISPR Library v.1.1 (CRISPRn, knockout, Cas9)
Format: Pool, negative selection
Genes scored: 17995
Analysis: BAGEL
Hit criterion: Score.1 (Bayes Factor) > 0.0
Study: Behan FM (2019), PMID 30971826

Genes with a Scaled Bayesian Factor (BF) greater than 0 were identified as fitness genes (hits) for this cell line in this CRISPR screen. The modified BAGEL analysis computed gene-level BFs by the sgRNAs by averaging them instead of summing them. A 5% FDR threshold was used.

Hits (1075):
UBL5, THOC2, SNRPG, RPS28, RPS18, RPS15A, RPL23, RPL17, RAN, LSM5, KIF11, H2BC7, DHFR, CDK1, PSMA3, SPC24, POLR2A, SNUPN, RPL5, RPL34, RPL31, ERH, PCNA, LCE1E, RPL15,
POLR2B, RGPD6, MAD2L1, ATP6V0C, ATP6V0D1, CRNKL1, NSL1, PSMB3, RPA1, SNRPA1, KIF23, PRPF31, UBE2I, BANF1, H2BC9, RPL32, POLR2F, EIF4A3, RAD51, KIF18A, SNRPD1, PSMB1, PRPF19, PAFAH1B1, VCP,
PRPF38A, YRDC, NAA50, XAB2, RRM1, SF3B5, SF3B6, NUDT21, MAT2A, RPL11, SNRPF, MED6, ABCE1, RPS20, PUF60, WEE1, BIRC5, CDC7, SF1, DYNC1I2, PHB2, CKAP5, INTS9, SOD1, RPL37A,
TOP2A, ATP6V1H, RPL18A, NEDD8, SNRPD3, HNRNPK, CTDP1, GTF2B, PTPN23, COPB1, AURKB, RPL13, SART3, MED11, RPS8, RBX1, SF3B3, PSMD6, ACO2, NUTF2, PHF5A, CHMP2A, PSMC3, RPS23, PLK1,
RPS14, COPB2, HSPA9, TRAPPC3, DTYMK, TONSL, PPIA, PLGLB2, PSMA2, RPL27A, LSM7, RPS15, HINFP, GSPT1, ARIH1, POLR3B, RPL3, SF3A3, PSMA7, DTL, RPL7, EIF1AX, SS18L2, SRSF3, DYNLRB1,
MCM2, RBMX, NEDD1, EFTUD2, SEC61A1, POLR2G, TUBB, PKMYT1, RPS19, RPL8, PHB1, KAT8, RANGAP1, RPL36, RPS12, TARDBP, MFAP1, MAGOH, RPS4X, BCL2L2-PABPN1, RPL24, NAA38, DNM2, DHDDS, POLR1F,
PSMB4, POLR3F, CTCF, COPS5, VPS37A, POLD1, PSMB2, RBM17, RPS7, SRSF2, MPHOSPH10, HAUS1, PSMA6, SRSF1, PPWD1, SMU1, PSMC2, XPO1, RPL26, EEF2, SPC25, CPSF3, TSG101, EIF2B2, KIN,
H2BC4, ATP6V1A, PMF1-BGLAP, PSMC4, SNRPD2, NARS1, CIAO3, CHMP6, IARS1, VPS28, RPS3, POLR2C, SEC13, PRPF8, CHEK1, SSU72, GTF2E1, RPAP1, GINS1, CSE1L, CLP1, H2AC14, ANAPC10, RPL21, DHX15,
RPSA, BUB3, RPS11, ISCU, GPN2, INTS11, METTL16, SCD, POLR2H, PSMA4, NUF2, EIF3A, SARS1, CCT6A, MIS12, RPS13, PCBP1, EIF2B3, SNRPE, AQR, LSM2, TICRR, FAU, SNAPC1, POLR2L,
CLTC, TUBA1B, RFC5, LSM3, ELOC, KCMF1, UFD1, HMGCS1, LSM4, SNW1, LARS1, SKAP2, NPIPA5, RUVBL2, FAM86B1, ALYREF, CDC45, PSMA1, CENPK, RRN3, GNB1L, SACM1L, CDC23, SNF8, RPS5,
FBXW11, GTF2E2, BRF2, TCP1, USP39, PRPF4, CWC22, TPX2, TXNL4A, DMAP1, VPS25, GINS2, YJU2, CCT2, TUT1, U2AF1, SKP1, ECD, KRTAP5-10, ACTR10, BUD31, RBM22, RPA3, TRAPPC1, ATP6V1B2,
TANGO6, SUPT16H, ACTL6A, ESPL1, SEM1, PMF1, MED20, NUBP1, PFDN6, CENPM, PSMD12, UBR4, TUBG1, PMPCB, DARS1, LCE2C, RPLP1, ANKLE2, POLR2D, MYC, CAPZB, PSMA5, SMC3, CCNC, RHEB,
GINS4, HDAC3, NCBP1, UBB, CDC5L, PPP2CA, EPRS1, CHAF1B, LCE1A, COPS8, GTF2F1, SMC6, SNRPB, DHX9, SUPT6H, NCBP2, EIF3B, DUT, PRPF38B, SUPT5H, UBE2M, RPS21, RRM2, RTF2, ANAPC1,
RPL19, MED4, CHMP4B, COPA, SF3B2, H2BC15, PRC1, MCL1, RPS16, PSMG4, UBAP1, DBR1, CDC27, ATP6V1G1, WDR82, MCM7, ORC6, TOP3A, TBC1D3F, POLR2K, LYRM7, TNPO3, GTPBP4, SDE2, RPL12,
NAPA, VARS1, PREB, CDK11A, PTPN11, EIF2B4, TSLIG1, SMC4, RTCB, UPF2, CDC20, MDN1, DDX56, TUBGCP3, RCC1, TTC27, RPL7A, SRP54, ACTR2, CSTF3, CCT4, CENPC, CDC6, CDT1, CENPW,
MED28, NRDE2, PSMB7, SNRNP25, PSMD2, FARSB, SNRNP200, CCNK, RPA2, RINT1, SF3A1, SLC9B1, CLNS1A, NIFK, INTS15, RPS27A, YARS1, DDX20, OGT, NUP160, CCT8, PCID2, PSMD14, SF3A2, SSX4,
EIF3D, CDK9, NSA2, HAUS7, RPL10A, USPL1, RPL18, SEC61G, NUP88, ATP2A2, H2AC17, ISY1, PSMC6, TRPM7, RPL13A, MCM3AP, RPL22, SNRNP35, RPL4, PPP1R12A, NCAPG, SBNO1, TUBGCP4, CARS1, LYRM4,
ARCN1, WDR33, PTMA, POLD3, PIK3CA, POMP, MTBP, ERCC3, IGBP1, EIF3F, PPP1CB, SFPQ, PLRG1, LUC7L3, GPN1, WDR1, POLR2E, PSMD13, RUVBL1, STAMBP, MED14, RPL14, SNAPC2, TOPBP1, MCM6,
AMD1, SIN3A, DDX47, RACGAP1, PRIM1, POLR1C, COPS2, RPL30, SNAPC4, SCAP, PSMB6, PPAN, HGS, NUP214, WDR43, SRSF7, YKT6, WARS1, CHAF1A, NOP16, UBE2N, TRMT112, PYROXD1, SPDL1, ALDOA,
ATP6V1D, MTOR, CPSF2, PWP2, KPNB1, NAA15, POLR2I, EIF3I, RPS9, RSL24D1, GTF2F2, IFITM3, RPL23A, SLC35A3, CCT3, AARS1, GEMIN5, ALG11, SMC1A, CRKL, INTS4, WDR70, HAUS8, PRELID3B, EIF2S3,
UBTF, NIP7, MED31, TIPIN, CDC37, AKIRIN2, SMC5, PPP1R10, URI1, RPLP0, PHAX, H2BC6, WBP11, CENPN, ZNF407, PPIL4, RAC1, H2BC3, SNRPB2, PPIL1, NOP58, FBXO5, PDS5A, RPAIN, USP9X,
ATP6AP1, ETF1, YEATS4, YBX1, PDCD7, ABCB7, TSR2, NRF1, CDC16, LDHA, ZNHIT2, KRTAP5-6, NUP98, UTP15, NCAPD2, KANSL2, RBBP4, CNTN1, DHX16, POLA2, HAUS3, RPLP2, SF3B4, ADSL, H2BC18,
BUD23, WFDC9, RFC2, DDB1, TOE1, TRAPPC11, RPL38, INCENP, WDR73, PRPF6, DDX5, LCE2B, SGO1, WDR7, POLD2, DHX37, NUS1, SCFD1, NDC80, UTP4, COPG1, SLU7, ZBTB35, DYNC1H1, ANAPC4,
POLE2, H2BC11, CDC123, EIF2S2, DHFR2, KARS1, TTC1, NPLOC4, FAR2, UBA1, KANSL3, CDK7, THOC5, PPP4C, USP8, CCNA2, RNF103-CHMP3, POP5, GMPS, CSNK2B, MCRS1, BCAS2, NVL, PDCD11, NUP133,
LCE2A, RABGGTB, U2SURP, HAUS2, EXOSC6, ATP6V1C1, GPN3, PSMG3, MED9, DDX10, RFC3, LIN52, CCT7, PRMT1, TRAPPC8, HNRNPL, PSMD1, SBDS, LSM11, THOC3, RPL6, RNGTT, ATP6V1E1, ATP6AP2, ARL2,
RPS6, NAT10, ELP4, SPINT1, IMP3, PDRG1, INTS7, RHOQ, INTS3, PGD, FNBP4, NAPG, SLC7A5, POLR3K, ELOB, POLR2M, USP5, EIF2B5, KRTAP4-11, H3C13, SLC4A7, MZT1, NKAP, PCYT1A, ATP1A1,
VCY, COXFA4, LIMS3, FARSA, HAUS5, PPIL2, MCM3, SEH1L, MASTL, ARGLU1, TUBA1C, SAP30BP, EEF1A1, CRCT1, ATR, PRAMEF5, ATXN10, CIAO2B, SSX1, PTEN, MEPCE, COPS6, CCT5, DHX8, STX18,
INTS2, PPP2R1A, LGI1, NUP85, MAX, ZBTB11, AKR1B15, MED30, ABT1, POLR3C, STAG2, MCM4, GMNN, SNRNP27, BCL2L1, ACTB, POLE, EIF2S1, RPL27, TRRAP, HEATR1, MTREX, UBA52, SRBD1, HAUS6,
RPL36A, TFRC, MED27, PPP1R7, ALG1L1P, CHERP, WDR75, MED22, PCBP2, PFDN2, HYPK, EAPP, LLPH, AGR3, YJU2B, BRF1, IL18, SKA1, DSN1, UPF1, TIMM13, INTS8, COPE, CMTR1, HMGA1,
INTS10, ING3, RBBP6, TGIF1, HAUS4, MED18, CDC73, TCEAL7, BNIP1, ZNF98, MBTPS2, CFL1, RNF4, TCERG1, WDR12, HNRNPH1, HCFC1, H2BC13, SKA2, CRCP, PRDX3, TRAPPC5, RBM14, XRN2, ZNG1C,
UXT, VMP1, COPZ1, NBAS, TARS1, TACC3, TPR, LSM6, ELP3, BYSL, RNF20, POTEM, CENPA, PPP1R11, TUBGCP2, MED7, TUBGCP6, GEMIN7, RAD17, PDCD2, LGALS9, PGAM4, DDX6, ZNG1A, MMS22L,
TRAPPC2, KNL1, UTP20, HSPE1, EIF1, RPL35, SENP6, CPSF6, ATP5MF, GPS1, C3orf38, USP17L5, RPL35A, IRF2BP2, ESS2, UTP11, DIMT1, WDHD1, WDR77, ZCCHC9, SNRNP70, RARS1, NPAT, USP18, NUCLEOLIN,
DCTN5, UBA6, PSMC1, CXCL11, POTEJ, ATP6V1F, PRPF40A, GRPEL1, MRTO4, PISD, RSL1D1, SAP18, XPR1, EIF3M, HARS1, AK6, SYMPK, EIF5, CUL3, EIF3C, UBE2NL, GBF1, INO80, RAE1, NUDT4,
RRP15, DBF4, RRP7A, SRCAP, BET1, DDX41, C5orf58, USP37, RPL7L1, 729574, TNP1, PPP4R3A, GTF2H2C, BCAP29, ZCRB1, RAB6A, PAM16, BMS1, NUP50, FAIM, EIF6, MED26, IRX2-DT, OXR1, VDAC1,
ARPP19, ZNF486, CHMP3, BRIX1, CACTIN, SPOUT1, XCL1, TAGLN2, GSDMB, VPS53, UTP6, POLR1A, IPO11, CALM2, AKTIP, EIF3CL, HMGN5, MICOS10, KIF4A, NRBP1, DDX55, CPSF4, RAB10, OTUD4, UMPS,
GNL2, TIMELESS, SMARCE1, SNRNP40, ARHGAP29, CCDC86, TFDP1, LCE1F, TGIF2LY, INTS5, HUWE1, GEMIN4, TMEM183A, CENPH, RNPS1, PRAMEF6, CTR9, DEFB125, TNPO1, HNRNPU, PMPCA, ZNF91, DHX38, WTAP, CTNNBL1,
SMNDC1, SRPRA, RACK1, GGTLC1, MCPH1, EIF4A1, SRSF11, EXOSC3, EIF5A, NXPE3, EIF3J, VIRMA, RPTOR, RAP1A, PPP1R2, TRIM49D1, SSB, PDCL2, DDX11, EAF1, ANAPC5, RRP9, DUXA, ITGAV, RBM19,
ARHGAP42, AAMP, KRTAP4-8, METAP1, CMC1, NOC2L, ORC1, ZNF559, USP10, SRP68, SRP19, DAD1, ARID2, ELP5, VPS16, RPL29, PPP1CA, HTATSF1, NOP14, BACC1, BIRC6, PTP4A1, NCAPH, MCM5, U2AF2,
ORC4, RPS10, NSF, TMSB15A, POLR3G, BUB1B, MARS1, PAK1IP1, NAA10, GTF2A2, NDUFAF4, UTP18, ATP5MG, GSTA5, CTAGE9, NME2, NUP155, KRAS, RBM25, AFG3L2, RBM39, EWSR1, CFAP298, C6orf62, RRP1,
ADSS2, KRABD4, ANGPTL3, DDX27, TIMM44, PPP1R1A, SMG1, HSPA8, HNRNPC, CENPI, MRGBP, LTV1, TRNT1, CYB5R4, EGR2, GARS1, CAD, RASA4, INTS14, SMC2, RNF113A, NSMCE4A, NOL10, CLSPN, NUP58,
XAGE3, NDUFA5, CKS2, DEFB129, SUDS3, ELMOD2, AATF, NAA20, MRPL34, PNMA6A, ISY1-RAB43, DPPA3, ANAPC2, RBM48, DNAJC17, ZNF143, SPCS3, PARN, SOD2, SSX2, ICE2, DDOST, TOP1, KRTAP4-2, EXT1,
AP3S1, RRS1, NPM1, CPSF1, FSAF1, ANAPC11, THOC7, RANBP1, KRTAP21-1, KRTAP5-1, SPRR2G, DDX49, ASB3, DCTN2, DDX46, UAP1, ITGB5, VPS18, HSBP1, METTL14, RBM12B, OTOP1, COPS4, ZPR1, RAD9B,
DNAI7, LAS1L, PPP3R1, KRTAP9-4, STRAP, NOL6, CFLAR, PSMD8, RIOK2, FAM168A, KLHL5, POP4, TBL1XR1, POLR1B, SFTA2, GUK1, DAP3, OSR2, NOP56, EIF4G2, RPS2, AP2S1, IST1, MRS2, H2BC5

Cells: HCC1954 (Breast Cancer Cell Line)
Setup: Timecourse, 14 Days
Phenotype: cell proliferation
